Organism: Homo sapiens
Source: Enrichr library LINCS L1000 Chem Pert
Set type: genes differentially expressed after treatment with a drug or compound
Resource: https://clue.io/

Up-regulated or higher (100):
- ABCD3 (ATP binding cassette subfamily D member 3)
- ABR (ABR activator of RhoGEF and GTPase)
- ABRAXAS2 (abraxas 2, BRISC complex subunit)
- ACOX1 (acyl-CoA oxidase 1)
- ADCY2 (adenylate cyclase 2)
- ADH5 (alcohol dehydrogenase 5 (class III), chi polypeptide)
- AFF1 (ALF transcription elongation factor 1)
- ANGEL2 (angel homolog 2)
- APOOL (apolipoprotein O like)
- ARIH1 (ariadne RBR E3 ubiquitin protein ligase 1)
- ARMCX6 (armadillo repeat containing X-linked 6)
- ASRGL1 (asparaginase and isoaspartyl peptidase 1)
- ATP6V0A1 (ATPase H+ transporting V0 subunit a1)
- ATXN1 (ataxin 1)
- BAP1 (BRCA1 associated deubiquitinase 1)
- BCKDHB (branched chain keto acid dehydrogenase E1 subunit beta)
- BMP10 (bone morphogenetic protein 10)
- C1orf35 (chromosome 1 open reading frame 35)
- C1QA (complement C1q A chain)
- C1QB (complement C1q B chain)
- C2CD5 (C2 calcium dependent domain containing 5)
- CAPRIN2 (caprin family member 2)
- CBLL1 (Cbl proto-oncogene like 1)
- CCL5 (C-C motif chemokine ligand 5)
- CCNC (cyclin C)
- CCND2 (cyclin D2)
- CDH3 (cadherin 3)
- CDHR1 (cadherin related family member 1)
- CEP76 (centrosomal protein 76)
- CHM (CHM Rab escort protein)
- CHML (CHM like Rab escort protein)
- CHRNA9 (cholinergic receptor nicotinic alpha 9 subunit)
- COL1A2 (collagen type I alpha 2 chain)
- COPZ1 (coat protein complex I subunit zeta 1)
- CPD (carboxypeptidase D)
- CPN2 (carboxypeptidase N subunit 2)
- CSF3R (colony stimulating factor 3 receptor)
- CTSL (cathepsin L)
- CYP51A1 (cytochrome P450 family 51 subfamily A member 1)
- CYTH1 (cytohesin 1)
- DCAF8 (DDB1 and CUL4 associated factor 8)
- DCTD (dCMP deaminase)
- DDX28 (DEAD-box helicase 28)
- DMWD (DM1 locus, WD repeat containing)
- DNAJB4 (DnaJ heat shock protein family (Hsp40) member B4)
- DPT (dermatopontin)
- DTX2 (deltex E3 ubiquitin ligase 2)
- EHMT1 (euchromatic histone lysine methyltransferase 1)
- EPOR (erythropoietin receptor)
- ERG (ETS transcription factor ERG)
- FBXO9 (F-box protein 9)
- FGFR4 (fibroblast growth factor receptor 4)
- FYN (FYN proto-oncogene, Src family tyrosine kinase)
- GRM4 (glutamate metabotropic receptor 4)
- GRM5 (glutamate metabotropic receptor 5)
- GYS1 (glycogen synthase 1)
- HTR5A (5-hydroxytryptamine receptor 5A)
- HUNK (hormonally up-regulated Neu-associated kinase)
- IGF2R (insulin like growth factor 2 receptor)
- IGFALS (insulin like growth factor binding protein acid labile subunit)
- IGHM (immunoglobulin heavy constant mu)
- IL6ST (interleukin 6 cytokine family signal transducer)
- IQCH (IQ motif containing H)
- JMJD7 (jumonji domain containing 7)
- KLHL26 (kelch like family member 26)
- KRIT1 (KRIT1 ankyrin repeat containing)
- LAMP2 (lysosome associated membrane protein 2)
- LSM14A (LSM14A mRNA processing body assembly factor)
- MARS1 (methionyl-tRNA synthetase 1)
- MPZL1 (myelin protein zero like 1)
- MYCBP2 (MYC binding protein 2)
- NOSIP (nitric oxide synthase interacting protein)
- NPEPL1 (aminopeptidase like 1)
- NPRL3 (NPR3 like, GATOR1 complex subunit)
- NR0B1 (nuclear receptor subfamily 0 group B member 1)
- NR0B2 (nuclear receptor subfamily 0 group B member 2)
- NRXN2 (neurexin 2)
- OXA1L (OXA1L mitochondrial inner membrane insertase)
- PAX4 (paired box 4)
- PPARG (peroxisome proliferator activated receptor gamma)
- PPID (peptidylprolyl isomerase D)
- PRX (periaxin)
- REEP4 (receptor accessory protein 4)
- REX1BD (required for excision 1-B domain containing)
- RPA1 (replication protein A1)
- RPA3 (replication protein A3)
- RREB1 (ras responsive element binding protein 1)
- SMYD3 (SET and MYND domain containing 3)
- SOX11 (SRY-box transcription factor 11)
- TALDO1 (transaldolase 1)
- TANC2 (tetratricopeptide repeat, ankyrin repeat and coiled-coil containing 2)
- TBC1D1 (TBC1 domain family member 1)
- TCP10L3 (t-complex 10 like 3 (pseudogene))
- TFAP2A (transcription factor AP-2 alpha)
- TXNRD1 (thioredoxin reductase 1)
- USP6NL (USP6 N-terminal like)
- WNT7A (Wnt family member 7A)
- WSB2 (WD repeat and SOCS box containing 2)
- ZFAND5 (zinc finger AN1-type containing 5)
- ZNF407 (zinc finger protein 407)

Down-regulated or lower (65):
- APOA2 (apolipoprotein A2)
- ADA (adenosine deaminase)
- CEP85 (centrosomal protein 85)
- TSR3 (TSR3 ribosome maturation factor)
- CSH1 (chorionic somatomammotropin hormone 1)
- ITGA2B (integrin subunit alpha 2b)
- CD24 (CD24 molecule)
- CPNE6 (copine 6)
- BABAM2 (BRISC and BRCA1 A complex member 2)
- GP2 (glycoprotein 2)
- BSPRY (B-box and SPRY domain containing)
- IL1R1 (interleukin 1 receptor type 1)
- EHD1 (EH domain containing 1)
- ETV5 (ETS variant transcription factor 5)
- HLA-B (major histocompatibility complex, class I, B)
- ARHGAP35 (Rho GTPase activating protein 35)
- FN1 (fibronectin 1)
- IFNAR1 (interferon alpha and beta receptor subunit 1)
- CHD4 (chromodomain helicase DNA binding protein 4)
- HSD17B12 (hydroxysteroid 17-beta dehydrogenase 12)
- IFNA2 (interferon alpha 2)
- CCDC93 (CCC complex scaffolding subunit CCDC93)
- CDK10 (cyclin dependent kinase 10)
- NUMB (NUMB endocytic adaptor protein)
- CTSD (cathepsin D)
- CD8A (CD8 subunit alpha)
- PTPRK (protein tyrosine phosphatase receptor type K)
- CDX4 (caudal type homeobox 4)
- EDNRB (endothelin receptor type B)
- CAPNS1 (calpain small subunit 1)
- BMP1 (bone morphogenetic protein 1)
- INHBE (inhibin subunit beta E)
- CYP1A2 (cytochrome P450 family 1 subfamily A member 2)
- API5 (apoptosis inhibitor 5)
- ZNF451 (zinc finger protein 451)
- COL6A1 (collagen type VI alpha 1 chain)
- ARHGAP15 (Rho GTPase activating protein 15)
- NRCAM (neuronal cell adhesion molecule)
- APRT (adenine phosphoribosyltransferase)
- ASAP3 (ArfGAP with SH3 domain, ankyrin repeat and PH domain 3)
- ATXN7L1 (ataxin 7 like 1)
- CD86 (CD86 molecule)
- BTG4 (BTG anti-proliferation factor 4)
- IARS2 (isoleucyl-tRNA synthetase 2, mitochondrial)
- ZNF586 (zinc finger protein 586)
- TASOR2 (transcription activation suppressor family member 2)
- ATP9A (ATPase phospholipid transporting 9A)
- TMA16 (translation machinery associated 16 homolog)
- ATRX (ATRX chromatin remodeler)
- PTK2 (protein tyrosine kinase 2)
- HOXD10 (homeobox D10)
- GPRASP3 (G protein-coupled receptor associated sorting protein family member 3)
- NREP (neuronal regeneration related protein)
- SNHG20 (small nucleolar RNA host gene 20)
- DNAJC9 (DnaJ heat shock protein family (Hsp40) member C9)
- APOBEC3A (apolipoprotein B mRNA editing enzyme catalytic subunit 3A)
- CNPPD1 (cyclin Pas1/PHO80 domain containing 1)
- CAPN10 (calpain 10)
- CAPRIN1 (cell cycle associated protein 1)
- PAPPA2 (pappalysin 2)
- ADCK2 (aarF domain containing kinase 2)
- FCMR (Fc mu receptor)
- ESRRA (estrogen related receptor alpha)
- APEH (acylaminoacyl-peptide hydrolase)
- CHAT (choline O-acetyltransferase)

Set: CPC006 THP1 6H-azd-7545-a-22.2
